Set: BRD-K76674262_-666_HEPG2_6.0_h_10.0_um
Species: Homo sapiens
Database: Harmonizome dataset LINCS L1000 CMAP Signatures of Differentially Expressed Genes for Small Molecules
Set type: small molecule perturbation
Association: gene-small molecule associations by differential expression of gene following small molecule perturbation
Measurement: gene expression by L1000 assay

Increased expression (172):
TNFAIP6 SNHG32 FOS CCL19 ICAM1 EGR3 DUSP6 ZC3H12A IER3 SRSF11 JMJD1C WEE1 PPIE CCN1 ZFP36 NFE2L2 IL6 RIOK3 RLF TFF3 RAPGEF2 TNFAIP2 TCF7L2 KDM5B DNMBP
CHIC2 MAPK1IP1L GADD45B PPP1R15A MMP9 FOSL1 CCNL1 ZNF451 ZNF804A JMJD6 ELANE BIRC3 DUSP1 NR4A2 CXCL1 PPM1B H2BC8 TSC22D2 CLU TSC22D1 KYNU DUSP10 NUP58 RRAGD CXCL2
CCNG2 ADM GATA2 PTBP2 CBLB ABAT TNFAIP3 PLA2G4C CDK17 BAZ1A FOSB GPATCH8 NFKB1 DMXL2 BHLHE41 DEPP1 RGS16 ATF7IP SELE MTUS1 RSRC2 TLK2 NINJ1 NFKBIA GEM
ING3 EGR1 SOD2 H2AC8 JUNB TRAFD1 PPM1D GCH1 H1-0 PHIP CXCL9 TOGARAM1 CXCL8 MAFF YTHDC1 RGS5 PER2 ZHX2 ZBTB20 CDKN2AIP SIRT1 EFNA1 WSB1 EGR2 PSTPIP2
NRIP1 RELB GADD45A CCL20 CLK4 FOXO3 IER2 GBP1 TXNIP SAT1 CXCL11 IFRD1 SCGB2A2 CYLD CXCL10 IKBKE CYP27B1 CXCL3 BAZ2B FNBP4 GSE1 NR4A1 NFKBIE LTF KLF10
SOX9 CNOT4 HES1 NR4A3 AKAP8L NR1H3 1060P11.3 NAV3 MYO6 SLC2A6 INTS6 KMO CILP TIPARP ZMYM2 HBP1 IGFBP7 ARID4B CA2 IMPA1 MARCHF7 SMIM7 NAA16 TEX10 PPP1R12A
SNX11 MCL1 MED13 ATP1B1 JUN ZBTB18 TFEC FNDC3B OASL IRF1 TNIP1 INPP1 KMT5B CGRRF1 WAC ATF3 SPEN DDIT3 H2BC12 BCL3 PSPC1 MAP7

Decreased expression (132):
FERMT1, SCD, EFEMP1, PCNA, VCAN, S100A10, SDC1, RCN2, HSPD1, LASP1, RRM2, IGFBP6, SPP1, LPAR6, C14orf132, COPA, MLEC, CYP4B1, DPP4, TFRC, DDX3X, IMPA2, AKR1C2, MAT2A, PDXK,
ENO2, MPZL2, TUBB, TMED2, PSAT1, IVNS1ABP, IGF2R, EIF5, HMGB3, FLNA, MME, MPZL1, TSPAN13, SLC25A6, TLCD3A, NETO2, ATP1B3, PGK1, FCGBP, EZR, TMEM230, AHNAK2, B3GNT1, GNPTAB, FN1,
CD53, ALDH3A2, SLC1A4, RNASET2, SPTBN1, MTHFD2, ENO1, STARD7, PEBP1, TMPO, TPD52L1, GPD1L, MAN1A1, RNASE1, AKR1C1, IPO5, SRSF1, POSTN, SFN, HSPA1A, HSPA8, DNTT, ACLY, SLC1A5, DTX4,
CALU, KRT19, TFDP1, EIF2S3, DHRS3, NT5DC2, THBS1, CD99, RPS11, TGFBR2, GDI2, TMEM50B, TMEM97, CTSH, PDIA6, PRDX4, METTL9, ALOX5, RNASE6, EMP2, RPL27A, C6orf62, CANX, RAP2A, TMT1A,
OLFML3, ATP1A1, SEPHS1, SEMA3F, SSR1, SKP2, CCNG1, PEG10, FGFR3, STEAP1, TBC1D16, FBLN1, RBBP4, PLBD1, TRAM1, DKK1, DSTN, FOLR1, AHCY, HSP90B1, TGFBR3, CEMIP2, PKM, BLTP2, ANXA4,
NELL2, PSAP, AHNAK, HERPUD1, KIF20A, DPYSL2, HPGD
